Set: BRD-K30632436_CTB_MCF7_24_h_1.11_um
Species: Homo sapiens
Database: Harmonizome dataset LINCS L1000 CMAP Signatures of Differentially Expressed Genes for Small Molecules
Set type: small molecule perturbation
Association: gene-small molecule associations by differential expression of gene following small molecule perturbation
Measurement: gene expression by L1000 assay

Increased expression (36):
BLTP2 THBS4 UCHL1 AREG DDIT4 TOMM34 HEY1 SFRP1 MYO6 TAC1 SMAD3 KYNU EGLN3 MFAP2 TIPARP PTN VTCN1 GAS1 TPBG BIK LAMA3 SFRP4 S100A10 DLK1 CYP1B1
CADM1 SPATS2L CDH11 YTHDF1 ANXA5 BAG2 RTN2 LAMP5 PEG10 GABRP TENT5A

Decreased expression (39):
1060P11.3, ARG1, ASS1, BID, C3, CA2, COL13A1, CPB2, CXADR, CXCL1, DDX3Y, DEFB1, DEGS1, EIF1AY, IGFBP1, IGKV1-5, IGKV4-1, KDM5D, LBP, LEF1, MAOA, MAPKAPK5, MXRA5, PDZK1IP1, PIN1,
PLA2G2A, PLAT, PSAT1, PXMP2, S100A8, S100A9, SGK1, SLC7A1, SPARC, SRGN, SYPL1, VSNL1, WT1, ZMYM2
